# Polya Rna Tet-Inducible Saos2-P21 GSE128669 1

Organism: Homo sapiens
Source: Enrichr library RNAseq Automatic GEO Signatures Human
Set type: genes differentially expressed between conditions of a GEO RNA-seq study

Up-regulated or higher (250):
ANLN, ANP32E, APOBEC3B, ARHGAP11A, ARHGAP11B, ARHGAP19, ARL6IP1, ASPM, AUNIP, AURKA, AURKB, BIRC5, BLM, BORA, BRCA1, BRCA2, BRD8, BUB1, BUB1B, C18orf54, C1orf159, C4orf46, C5orf34, CCDC150, CCDC18,
CCDC34, CCDC77, CCDC86, CCNA2, CCNB1, CCNB2, CDC20, CDC25B, CDC25C, CDC45, CDCA2, CDCA3, CDCA5, CDCA8, CDK1, CDKN2C, CDKN3, CENPA, CENPE, CENPF, CENPI, CENPN, CENPO, CENPQ, CENPU,
CENPW, CEP128, CEP135, CEP152, CEP20, CEP55, CHEK2, CHTF18, CIP2A, CIT, CKAP2, CKAP2L, CKAP5, CKS1B, CKS1BP3, CKS2, CPAP, CSE1L, CWF19L2, DBF4, DBF4B, DCAF15, DDIAS, DEPDC1, DEPDC1B,
DHFR, DIAPH3, DLGAP5, DNAJC25-GNG10, DSCC1, ECT2, EME1, ERCC6L, ESCO2, ESPL1, EXO1, FAAP24, FAM111A, FANCD2, FANCI, FANCM, FBXO5, FOXM1, G2E3, GAS2L3, GEN1, GINS1, GINS4, GPSM2, GTSE1,
H2AX, H2AZ1, HASPIN, HAUS6, HAUS8, HJURP, HMGB1, HMGB2, HMGB3, HMMR, HNRNPA1L3, HROB, HSPA1B, INCENP, IQGAP3, JPT1, KIF11, KIF14, KIF15, KIF18A, KIF18B, KIF20A, KIF20B, KIF22, KIF23,
KIF24, KIF2C, KIF4A, KIFC1, KNL1, KNSTRN, KPNA2, LIN9, LSM3, MAD2L1, MASTL, MCM10, MCM8, MELK, MGME1, MIS18A, MKI67, MPV17L2, MRTO4, MTFR2, MXD3, MYBL1, MYBL2, NCAPD2, NCAPG,
NCAPG2, NCAPH, NDC1, NDC80, NEIL3, NEK2, NET1, NIF3L1, NUF2, NUP107, NUP35, NUP93, NUSAP1, ODF2, OIP5, ORC1, ORC3, ORC6, PARP2, PARPBP, PBK, PIF1, PIMREG, PKMYT1, PLK1,
PLK4, POC1A, POLQ, PPIH, PRC1, PRR11, PSRC1, PTTG1, RACGAP1, RAD18, RAD21, RAD51, RAD51AP1, RAD54B, RAD54L, RANGAP1, RECQL4, REEP4, RFC3, RNF26, RP11-423H2.1, RRM2, RTKN2, RUMY1, RUMY2,
RUMY3, RUMY4, SACK1D, SAPCD2, SASS6, SGO1, SGO2, SHCBP1, SKA1, SKA3, SMC4, SMTN, SPAG5, SPC24, SPC25, SPDL1, STIL, STMN1, SUV39H1, TACC3, TBC1D31, TICRR, TK1, TOP2A, TPRKB,
TPX2, TRAIP, TRIP13, TROAP, TTF2, TTK, TUBA1B, TUBA1C, TUBB, TUBB4B, TUBBP10, UBALD2, UBE2C, UBE2S, UBE2SP1, VRK1, WBP11, WDR62, XRCC2, ZGRF1, ZIK1, ZMYM1, ZNF519, ZNF530, ZWILCH

Down-regulated or lower (250):
ABCA2, ABCA7, ABCC3, ABHD15, AC007192.4, AC009299.4, ACACB, ADAMTS10, ADAP1, ADCK2, ADCY3, ADCY6, ADGRB2, AKAP5, AKAP6, AMPH, ANKRD26, ANKRD36, APBA1, ARHGAP20, ASNS, ASNSP1, ATF3, BCL7A, BMAL2,
BMP8B, BRI3BP, BSN, C1QL1, C22orf46P, C2orf92, CACNA1C, CACNA1G, CAMK2N2, CARMIL1, CASP8AP2, CBS, CCDC122, CCDC136, CCDC39, CCDC40, CCND1, CCNE1, CCNE2, CDC42BPG, CDCA7, CDCA7L, CDH23, CDH24, CDKN1A,
CELSR2, CEP19, CERS1, CGN, CH17-64J14.4, CHAF1B, CHRM4, CLIP3, CLSTN2, CNIH2, CNTFR, CNTNAP1, COL24A1, COL7A1, COL8A2, CPA4, CPLANE1, CPT1A, CSAG2, CSPG5, CUL7, DAB2IP, DBP, DCLK2, DENND2A,
DENND3, DISP2, DLX2, DOCK3, DPF1, DPYSL5, DUXAP8, EBF4, ELOVL7, EMILIN3, EML6, ENHO, ENO2, ENPP5, EYA2, FAM111B, FAM184A, FAM222A, FBXL20, FGFR3, FOXS1, FZD1, GDPD5, GFI1, GLI1,
GNAO1, GNG4, GOLGA2P5, GOLGA8N, GPRIN1, HCN3, HERC2P2, HMCN2, HMGA1, HPSE, HRNR, HTR1D, ICAM5, ICMT, IL17RB, INAVA, ITGA10, ITPR3, JPH1, KCNAB3, KCNMB3, KCTD15, KIFC2, KLF11, KLHL22,
LAMA3, LHX2, LOC102724560, LPCAT1, LPL, LRP11, LRP1B, LRRC45, MAN1C1, MAN2A2, MANEAL, MAP3K6, MAP6D1, MAP7D2, MAST1, MCM3, MCM5, MCM6, MCOLN3, MNT, MROH1, MSH6, MTCL3, MYO19, MYO1D,
NAB1, NABP1, NBEAL2, NBPF20, NFE2, NIBAN1, NOTCH3, NPNT, NR1D1, NRBP2, NXPH4, ONECUT2, OVOS2P, PABPC1L, PADI3, PAQR4, PDCD4, PDGFB, PHC1P1, PIDD1, PIGZ, PLCE1, PLCL1, PLCXD2, PLEKHA7,
PLK2, PLSCR4, POU4F1, PPP1R3E, PREX1, PRKDC, PSD4, PTPN18, PTPN3, PYGO1, RAB3B, RAB40B, RAB6B, RADIL, RASA4, RHBDL3, RHPN1, RIMS2, RNF150, RNF213, RNF215, RP11-286N22.8, RP11-548K23.11, RP11-566K11.2, RTN1,
SAMD12, SAMD14, SBK1, SCN8A, SCNN1A, SDC1, SDC3, SEPTIN3, SERPINE1, SHC2, SLC1A2, SLC1A4, SLC27A2, SLC29A2, SLC4A3, SLC4A4, SPIRE2, SPSB4, SPTBN2, STXBP5L, STYK1, SYNE2, SYNM, SYNPO, SYT10,
TBC1D3I, THEM6, TLE2, TMEM198, TNS2, TP53I11, TP73, TRIM45, TRIM65, TSPYL2, TUB, UBE2F-SCLY, UBE2SP2, ULK4P2, UNG, USP37, USP49, VASH1, VIPR1, WDR76, WTIP, XYLB, YPEL2, ZBTB47, ZDHHC23

Study: GSE128669
